Gene list: BRD-K24496482_SB590885_HEPG2_24_h_3.33_um
Species: Homo sapiens
Database: Harmonizome dataset LINCS L1000 CMAP Signatures of Differentially Expressed Genes for Small Molecules
Set type: small molecule perturbation
Association: gene-small molecule associations by differential expression of gene following small molecule perturbation
Measurement: gene expression by L1000 assay

Increased expression (59):
HMGCS2 SFRP1 PIK3R1 KYNU SETBP1 GPNMB 1060P11.3 COL4A5 AKR1C2 CD44 IGHD ITGB1BP1 RTN1 S100A8 NUPR1 WNT5A CYP4B1 CES1 SRD5A1 XYLT1 CRABP2 FGFR2 CLCA2 NMRK1 LTF
MYO10 S100A9 GABBR2 GSTA4 BACE2 IDH2 FGG BLVRB AKR1C3 MEGF9 DIPK1A ACSL1 KMO OPN3 RFX5 PLEKHA5 AKR1C1 UCP2 LYST PYCARD MAF TMT1A WDR7 DHRS3 OLFM4
NCAM1 MTSS1 GSTA1 HMOX1 KRT15 C5 GLUL YPEL5 CEBPA

Decreased expression (57):
- ABCC4 (ATP binding cassette subfamily C member 4 (PEL blood group))
- AKAP12 (A-kinase anchoring protein 12)
- ALDOA (aldolase, fructose-bisphosphate A)
- ANXA5 (annexin A5)
- AREG (amphiregulin)
- BCAT1 (branched chain amino acid transaminase 1)
- CALD1 (caldesmon 1)
- CCN1 (cellular communication network factor 1)
- CEMIP2 (cell migration inducing hyaluronidase 2)
- CLU (clusterin)
- COMP (cartilage oligomeric matrix protein)
- CRCT1 (cysteine rich C-terminal 1)
- CYTL1 (cytokine like 1)
- DKK1 (dickkopf Wnt signaling pathway inhibitor 1)
- DUSP6 (dual specificity phosphatase 6)
- EBNA1BP2 (EBNA1 binding protein 2)
- EEF1E1 (eukaryotic translation elongation factor 1 epsilon 1)
- ELK3 (ETS transcription factor ELK3)
- EMP1 (epithelial membrane protein 1)
- ENPP1 (ectonucleotide pyrophosphatase/phosphodiesterase 1)
- EPHA2 (EPH receptor A2)
- F2RL1 (F2R like trypsin receptor 1)
- FABP5 (fatty acid binding protein 5)
- FAM216A (family with sequence similarity 216 member A)
- FAT1 (FAT atypical cadherin 1)
- GLRX (glutaredoxin)
- GLS (glutaminase)
- HSPA13 (heat shock protein family A (Hsp70) member 13)
- IER3 (immediate early response 3)
- IFITM1 (interferon induced transmembrane protein 1)
- IFITM2 (interferon induced transmembrane protein 2)
- INPP1 (inositol polyphosphate-1-phosphatase)
- ITGB5 (integrin subunit beta 5)
- JAG1 (jagged canonical Notch ligand 1)
- LUM (lumican)
- NNMT (nicotinamide N-methyltransferase)
- NOLC1 (nucleolar and coiled-body phosphoprotein 1)
- NUP98 (nucleoporin 98 and 96 precursor)
- ODC1 (ornithine decarboxylase 1)
- PENK (proenkephalin)
- PHLDA1 (pleckstrin homology like domain family A member 1)
- PHLDA2 (pleckstrin homology like domain family A member 2)
- PNO1 (partner of NOB1 homolog)
- POLR2L (RNA polymerase II, I and III subunit L)
- PUS7 (pseudouridine synthase 7)
- RRS1 (regulator of ribosome synthesis 1)
- SEH1L (SEH1 like nucleoporin)
- SERPINE1 (serpin family E member 1)
- SGCB (sarcoglycan beta)
- SPARCL1 (SPARC like 1)
- TFPI (tissue factor pathway inhibitor)
- TIMP1 (TIMP metallopeptidase inhibitor 1)
- TM4SF1 (transmembrane 4 L six family member 1)
- TNFAIP6 (TNF alpha induced protein 6)
- TNFRSF12A (TNF receptor superfamily member 12A)
- TSPAN4 (tetraspanin 4)
- UBE2S (ubiquitin conjugating enzyme E2 S)
